mepyramine-3184
Homo sapiens, Harmonizome dataset CMAP Signatures of Differentially Expressed Genes for Small Molecules

Set type: small molecule perturbation
Association: gene-small molecule associations by differential expression of gene following small molecule perturbation
Measurement: gene expression by microarray

Increased expression (98):
- KLK2 (kallikrein related peptidase 2)
- ZNF197 (zinc finger protein 197)
- FN1 (fibronectin 1)
- HFE (homeostatic iron regulator)
- FLJ11292
- CAPN9 (calpain 9)
- LIMD1 (LIM domain containing 1)
- PHF1 (PHD finger protein 1)
- ICOSLG (inducible T cell costimulator ligand)
- MC2R (melanocortin 2 receptor)
- DIAPH2 (diaphanous related formin 2)
- SCG2 (secretogranin II)
- PRELP (proline and arginine rich end leucine rich repeat protein)
- PPFIA4 (PPFI scaffold protein A4)
- MAPRE3 (microtubule associated protein RP/EB family member 3)
- CBLIF (cobalamin binding intrinsic factor)
- ZNF155 (zinc finger protein 155)
- RDH16 (retinol dehydrogenase 16)
- HCG4 (HLA complex group 4)
- MAP2K5 (mitogen-activated protein kinase kinase 5)
- PHLDA1 (pleckstrin homology like domain family A member 1)
- PDE3B (phosphodiesterase 3B)
- ARL3 (ARF like GTPase 3)
- ATP1A3 (ATPase Na+/K+ transporting subunit alpha 3)
- MTCL2 (microtubule crosslinking factor 2)
- GPX5 (glutathione peroxidase 5)
- MYT1L (myelin transcription factor 1 like)
- LECT2 (leukocyte cell derived chemotaxin 2)
- GAL3ST4 (galactose-3-O-sulfotransferase 4)
- TGM2 (transglutaminase 2)
- GPR21 (G protein-coupled receptor 21)
- LILRB3 (leukocyte immunoglobulin like receptor B3)
- DRD2 (dopamine receptor D2)
- PRB1 (proline rich protein BstNI subfamily 1)
- MYOC (myocilin)
- MFGE8 (milk fat globule EGF and factor V/VIII domain containing)
- MYOF (myoferlin)
- IL2RA (interleukin 2 receptor subunit alpha)
- MGAT2 (alpha-1,6-mannosyl-glycoprotein 2-beta-N-acetylglucosaminyltransferase)
- GYPB (glycophorin B (MNS blood group))
- CCDC85B (coiled-coil domain containing 85B)
- PARP8 (poly(ADP-ribose) polymerase family member 8)
- ECE1 (endothelin converting enzyme 1)
- ARID5A (AT-rich interaction domain 5A)
- CA9 (carbonic anhydrase 9)
- HAP1 (huntingtin associated protein 1)
- DCHS2 (dachsous cadherin-related 2)
- CDC14B (cell division cycle 14B)
- DLG4 (discs large MAGUK scaffold protein 4)
- DHX34 (DExH-box helicase 34)
- GCNT4 (glucosaminyl (N-acetyl) transferase 4)
- KCNJ8 (potassium inwardly rectifying channel subfamily J member 8)
- SIGLEC9 (sialic acid binding Ig like lectin 9)
- CEMIP (cell migration inducing hyaluronidase 1)
- VPREB3 (V-set pre-B cell surrogate light chain 3)
- ASPN (asporin)
- ALDH3A1 (aldehyde dehydrogenase 3 family member A1)
- MMP19 (matrix metallopeptidase 19)
- MTAP (methylthioadenosine phosphorylase)
- PPP5C (protein phosphatase 5 catalytic subunit)
- KRT19P2 (keratin 19 pseudogene 2)
- CCL2 (C-C motif chemokine ligand 2)
- ITGA7 (integrin subunit alpha 7)
- TNNI3K (TNNI3 interacting kinase)
- DOK5 (docking protein 5)
- SLC16A4 (solute carrier family 16 member 4)
- PPP2R3A (protein phosphatase 2 regulatory subunit B''alpha)
- UGT8 (UDP glycosyltransferase 8)
- PER2 (period circadian regulator 2)
- SORT1 (sortilin 1)
- TCP10L (t-complex 10 like)
- CYP4F8 (cytochrome P450 family 4 subfamily F member 8)
- CRISP2 (cysteine rich secretory protein 2)
- BRF1 (BRF1 general transcription factor IIIB subunit)
- APAF1 (apoptotic peptidase activating factor 1)
- CDKN1C (cyclin dependent kinase inhibitor 1C)
- MGAM (maltase-glucoamylase)
- HAPLN1 (hyaluronan and proteoglycan link protein 1)
- P2RX2 (purinergic receptor P2X 2)
- ABCC3 (ATP binding cassette subfamily C member 3)
- SLC1A4 (solute carrier family 1 member 4)
- RBFOX1 (RNA binding fox-1 homolog 1)
- CLEC7A (C-type lectin domain containing 7A)
- CFAP410 (cilia and flagella associated protein 410)
- C1QL1 (complement C1q like 1)
- TIAL1 (TIA1 cytotoxic granule associated RNA binding protein like 1)
- SPRED2 (sprouty related EVH1 domain containing 2)
- TP53AIP1 (tumor protein p53 regulated apoptosis inducing protein 1)
- CPS1 (carbamoyl-phosphate synthase 1)
- MUC2 (mucin 2, oligomeric mucus/gel-forming)
- DCBLD2 (discoidin, CUB and LCCL domain containing 2)
- IL18 (interleukin 18)
- SIPA1 (signal-induced proliferation-associated 1)
- ATP6V0A4 (ATPase H+ transporting V0 subunit a4)
- PDGFC (platelet derived growth factor C)
- ADGRB3 (adhesion G protein-coupled receptor B3)
- UGT2B4 (UDP glucuronosyltransferase family 2 member B4)
- ADAM7 (ADAM metallopeptidase domain 7)

Decreased expression (98):
ACSF2, AFAP1, ARHGEF6, ARRB2, ASAP1-IT1, B4GALT2, BAG4, CAPRIN2, CCDC69, CGREF1, CHAC1, CHPF, CISH, CLCN5, CLSPN, COG4, DENND4A, DMTN, DNA2, DNMT3A, EEF2KMT, EFNA3, ENTPD7, ENTREP1, ERCC6L,
FGGY, FLRT3, FOXN2, FRS2, GMPR, GPR19, GUSBP3, HIRA, HNRNPA3P1, HOXC5, HOXC8, HPS6, IDI2-AS1, IL15RA, KBTBD11, KCNF1, KCNS1, KCTD20, KDM8, KIAA0586, KLF2, LAMB3, LDHB, LLPH, LOC257152,
LRIG1, LRRC14, LYZ, MAGI1, MAP3K2, MC1R, MED9, MTHFSD, MUC3A, MYL5, MYO1F, NRSN2, NT5E, NXPH4, OLFML3, OTUB2, PADI2, PIK3R2, PITPNM1, PLEKHG6, POLL, PSKH1, PYCR3, RAB11FIP5, RAB3A,
RNF121, SEMA4D, SH2D4A, SLC20A2, SLC36A1, SPTLC3, SRD5A3, STX1A, TMEM120B, TOM1, TOP6BL, TPST1, TTC23, TTC33, UBXN6, VAV1, VPS50, ZNF205, ZNF329, ZNF767P, ZNF778, ZNF816, ZSCAN26
